ZNF138
Homo sapiens, CM4AI KOLF21J CRISPRi Gene Perturbation Atlas, Harmonizome

Up-regulated genes (225):
AASS, ABCC3, ABRAXAS1, ACAN, ADAD1, ADORA1, AKR7L, AMOT, ANKRD61, ANKRD62, ARF4, ARHGAP40, ARL13A, ARMC12, ART3, ASCL1, ATL3, AZGP1, B3GALT2, BLK, BMP3, BOLA2, BRINP3, BTC, C11orf42,
C11orf87, C12orf43, C19orf38, C1orf146, C3orf18, CALHM5, CATSPERD, CCDC172, CCDC42, CCDC9B, CCSAP, CD3E, CDC20, CFAP184, CFAP45, CHRDL2, CHRNA1, CHRNB2, CIMIP6, CLASP1, CNTNAP4, COL19A1, CPLX4, CRKL, CRYBB2,
CTSS, CTXND1, CXCR5, CYBC1, DCX, DEFB134, DIMT1, DKK3, DPPA3, DUSP26, DYTN, ENTPD3, ESAM, EXTL1, EZH2, EZHIP, FAM107A, FCER1G, FNDC1, FNDC4, GADL1, GATAD1, GBX2, GFI1B, GGT6,
GJB4, GOLGA6L7, GPR12, GPR21, GPR52, GPR85, GRAP, GRIA2, H2BC3, H4C11, HES2, HIGD1C, HMGCLL1, HORMAD1, HTR3E, HTR6, IGFL4, ITK, IZUMO3, KCTD10, KLHL1, LGALS12, LST1, LY6H, MINDY4B,
MIP, MORC1, MOS, MR1, MS4A4A, MTTP, NEFM, NFAT5, NIM1K, NIPAL4, NOG, OPN5, OR14A2, OR51I2, OR8A1, OTOF, OVOL3, P2RY2, PANK3, PATZ1, PCDH15, PCDH19, PCDHA7, PCDHA8, PCDHB9,
PCDHGA3, PCDHGB4, PDE6A, PDF, PDLIM3, PF4V1, PGA5, PGLYRP2, PGR, PIBF1, PITPNA, PLA2G4E, PLK5, POTEF, POTEJ, POU2AF1, PPP1R9B, PRR20G, PSKH2, PTPRC, RAD21, RBM12B, RBM44, RIMBP3C, RSPO2,
S100A14, SACK1A, SAFB, SCIN, SCN3A, SDSL, SEC14L4, SELP, SERPINA11, SERPINA9, SERPINC1, SFTPD, SIDT1, SKOR2, SLC13A5, SLC16A11, SLC25A41, SLC4A11, SLC4A9, SLC5A1, SLC5A8, SLC6A20, SMARCA4, SMIM17, SMIM23,
SP140L, SPATA31G1, SPHK1, SPIC, SPMIP1, SQOR, SSTR1, STARD9, SYNC, SYNE3, SYT15B, TAFA3, TBC1D3L, TBX10, TEX46, TEX52, TGM6, THAP11, TIMM22, TIMMDC1, TLR3, TMEM184A, TMEM229B, TMEM47, TMIGD3,
TMPRSS11A, TNFRSF19, TNR, TOMM22, TRPC1, TRPC5OS, TSHZ2, TSPAN16, TTC39A, TTYH1, TYRP1, UBE2T, ULBP3, WDR64, WFDC9, ZC3H12C, ZIM2, ZMYND10, ZMYND15, ZNF124, ZNF446, ZNF534, ZNF677, ZPBP, ZSCAN22
